Set: RXRB
Species: Homo sapiens
Database: Harmonizome dataset CM4AI KOLF21J CRISPRi Gene Perturbation Atlas
Description: retinoid X receptor, beta. This gene encodes a member of the retinoid X receptor (RXR) family of nuclear receptors which are involved in mediating the effects of retinoic acid (RA). The encoded protein forms homodimers with the retinoic acid, thyroid hormone, and vitamin D receptors, increasing both DNA binding and transcriptional function on their respective response elements. This gene lies within the major histocompatibility complex (MHC) class II region on chromosome 6. Alternatively spliced transcript variants encoding multiple isoforms have been observed for this gene. [provided by RefSeq, Jul 2012] (NCBI Entrez Gene Database, 6257)
Set type: gene perturbation
Association: gene-gene perturbation associations by differential expression of gene A following perturbation of gene B
Measurement: gene expression by RNA-seq

Increased expression (284):
FAM209B, SCML4, KISS1, CTSO, NPSR1, KCNAB3, AMH, PCDHB13, IRF8, FGF18, SOAT2, F2, ADIRF, SCN10A, RRH, MSX1, FER1L6, FMO1, EVPL, TMIGD1, APOBEC3H, ANKRD42-DT, TNFRSF13B, DHRS9, GBP4,
IL33, LOC124903372, XCL2, CLEC19A, TREM2, RPE65, SLC26A4, IGFL3, SLC16A11, RRAD, PAX7, PAX5, SSTR1, OLIG3, DNASE1L2, AKR1C2, PRICKLE4, PDE7B, FAM216B, SSTR3, DENND6B, MYO1G, MRC1, GALR3, MYL2,
MAS1, ITIH2, FXYD3, NWD1, PNLDC1, ERAP2, LGALS4, PTGS2, TNIP3, C2orf80, SPNS2, SLC28A3, KHDC3L, OCSTAMP, PNOC, MISP, IL2RA, TAS2R19, BMP3, FGF6, TMEM276-ZFTRAF1, FIMP1, FMO2, TMPRSS6, PROX2,
SMPX, SAG, GPR37L1, C15orf62, CSAG2, NDP, CXCL13, GBP1, TMOD4, IRF2-DT, NHERF4, MDFIC2, GPR15LG, OR52P1, MINDY4B, CIBAR2, CCN5, STING1, IRAG2, MOV10L1, UTS2, PIGR, HABP2, DNASE2B, LAPTM5,
FAM90A26, CD274, CD6, SOX1, LILRA6, NAPSA, CD300E, CPNE6, OAS1, BARX2, NR0B1, PIWIL3, FAP, KLRF1, IL4, LRIT3, CBLN3, NXPE4, PTPRC, CARD18, DDX4, DLX3, MORC1, PCDHGB5, PCDHGB1,
GSTA1, SPZ1, SCNN1B, IGFBP7, SLC38A8, GNG8, NPBWR1, PAGE2B, CAPSL, DMTN, LY6G6D, LGALS14, PCDHGB4, SPRN, SEL1L2, RNF112, NLRP14, DNAH10, SLC11A1, SST, C16orf78, COL6A5, ZCCHC12, POU2AF1, ODF1,
ENTPD8, KLK7, PKDREJ, FSHR, EBLN1, RSPH10B2, BTNL2, HK3, F11, TAS2R50, SAMD5, ERICH6B, ENTPD3, AMDHD1, GOLGA8R, CXorf58, BPIFC, NLRP9, GALNT9, PTCRA, MMP3, LAMP5, VMO1, ZBED6, IL37,
PPP1R3A, PADI6, RTN4RL1, HSD17B13, MZB1, MB, MS4A12, CCDC170, SLC7A4, DCST1, SLC28A1, CLUL1, ADGRF5, ABRA, CFB, PPP1R27, SPACA9, RHBG, STAR, SLC16A8, BOLL, GRK7, ADAP1, MRPS33, IGDCC3,
SPART, MRPS14, MT1H, BATF3, KCNK2, ALDH2, E2F4, SLC25A48, TRIM28, MX1, FAM8A1, TRIM66, SGSM3, CSKMT, RAB21, PITHD1, MARCHF6, PPFIBP2, GARIN5A, NME9, SH3BP5L, FREM3, OTUD7A, PDE1C, NEMF,
GABRD, SIX1, TDO2, CYB5D1, PIP5K1A, ATOX1, SAPCD2, FAM229B, RNF115, PCDHGA5, SNPH, SDF4, ZNF441, INHBC, FOXRED1, TFPI, ZNF471, HAUS6, ABHD17C, APOA1, ENOX1, CD40, NKAIN4, M1AP, PRMT2IP,
CENPI, ALG3, RPL41, AZIN1, NQO1, TOMM7, LSM10, MT1X, ZNF417, ITPRIPL1, SLC25A3, CHRM3, C6orf132, ISYNA1, DNAJC14, PAIP1, NF1, DENND11, ARL16, ZNF213, SFXN1, ZNF605, THOP1, CCSER2, TFB1M,
HSBP1L1, PARP4, LOXL1, FOXK2, SERTAD3, ZNF672, ABHD11, CSMD2, GRAMD4

Decreased expression (121):
- STAB2 (stabilin 2)
- CBX4 (chromobox 4)
- RASGRF1 (Ras protein specific guanine nucleotide releasing factor 1)
- KLC3 (kinesin light chain 3)
- LMO1 (LIM domain only 1)
- KCNJ10 (potassium inwardly rectifying channel subfamily J member 10)
- CHCT1 (CHD1 helical C-terminal domain containing 1)
- WBP2NL (WBP2 N-terminal like)
- TMEM215 (transmembrane protein 215)
- C22orf23 (chromosome 22 open reading frame 23)
- BFSP2 (beaded filament structural protein 2)
- IL6R (interleukin 6 receptor)
- ANPEP (alanyl aminopeptidase, membrane)
- CRX (cone-rod homeobox)
- GUCY2D (guanylate cyclase 2D, retinal)
- MUC1 (mucin 1, cell surface associated)
- SERTM2 (serine rich and transmembrane domain containing 2)
- ERFE (erythroferrone)
- SMIM36 (small integral membrane protein 36)
- HASPIN (histone H3 associated protein kinase)
- GGTA1 (glycoprotein alpha-galactosyltransferase 1 (inactive))
- XKR3 (XK related 3)
- PDE1B (phosphodiesterase 1B)
- OAS3 (2'-5'-oligoadenylate synthetase 3)
- SPSB3 (splA/ryanodine receptor domain and SOCS box containing 3)
- COL19A1 (collagen type XIX alpha 1 chain)
- C17orf113 (chromosome 17 open reading frame 113)
- CCL27 (C-C motif chemokine ligand 27)
- CLRN1 (clarin 1)
- TMEM132D (transmembrane protein 132D)
- LYSMD4 (LysM domain containing 4)
- SPMIP2 (sperm microtubule inner protein 2)
- KLHDC1 (kelch domain containing 1)
- GOLGA4 (golgin A4)
- TCP11L2 (t-complex 11 like 2)
- DCAF15 (DDB1 and CUL4 associated factor 15)
- HEXA (hexosaminidase subunit alpha)
- RAB3A (RAB3A, member RAS oncogene family)
- ZNF792 (zinc finger protein 792)
- DERL1 (derlin 1)
- HSD17B8 (hydroxysteroid 17-beta dehydrogenase 8)
- HPS5 (HPS5 biogenesis of lysosomal organelles complex 2 subunit 2)
- TBC1D9 (TBC1 domain family member 9)
- ADAM33 (ADAM metallopeptidase domain 33)
- APOBEC2 (apolipoprotein B mRNA editing enzyme catalytic subunit 2)
- CLYBL (citramalyl-CoA lyase)
- VEZF1 (vascular endothelial zinc finger 1)
- ZNF746 (zinc finger protein 746)
- JAZF1 (JAZF zinc finger 1)
- SUCLG2 (succinate-CoA ligase GDP-forming subunit beta)
- KDM4B (lysine demethylase 4B)
- TRIM24 (tripartite motif containing 24)
- EXOC3 (exocyst complex component 3)
- GMPR (guanosine monophosphate reductase)
- CBFB (core-binding factor subunit beta)
- CD59 (CD59 molecule (CD59 blood group))
- PPP1R1A (protein phosphatase 1 regulatory inhibitor subunit 1A)
- GPR63 (G protein-coupled receptor 63)
- MOB4 (MOB family member 4, phocein)
- CRIP2 (cysteine rich protein 2)
- CASP10 (caspase 10)
- CEP44 (centrosomal protein 44)
- UHMK1 (U2AF homology motif kinase 1)
- RTF1 (RTF1 homolog, Paf1/RNA polymerase II complex component)
- TMEM200C (transmembrane protein 200C)
- ARHGDIG (Rho GDP dissociation inhibitor gamma)
- TCTN3 (tectonic family member 3)
- SFT2D1 (SFT2 domain containing 1)
- MYO10 (myosin X)
- PEX1 (peroxisomal biogenesis factor 1)
- MGAT4C (MGAT4 family member C)
- FXYD6 (FXYD domain containing ion transport regulator 6)
- ANK2 (ankyrin 2)
- STK10 (serine/threonine kinase 10)
- MOGAT3 (monoacylglycerol O-acyltransferase 3)
- REEP1 (receptor accessory protein 1)
- FAM107B (family with sequence similarity 107 member B)
- SCAMP2 (secretory carrier membrane protein 2)
- SHISAL2A (shisa like 2A)
- BRWD1 (bromodomain and WD repeat domain containing 1)
- CENPQ (centromere protein Q)
- ZNF100 (zinc finger protein 100)
- MAGT1 (magnesium transporter 1)
- NFATC4 (nuclear factor of activated T cells 4)
- TPST2 (tyrosylprotein sulfotransferase 2)
- SERPINF2 (serpin family F member 2)
- CIT (citron rho-interacting serine/threonine kinase)
- HPSE (heparanase)
- MCTP2 (multiple C2 and transmembrane domain containing 2)
- SRP54 (signal recognition particle 54)
- TMEM184C (transmembrane protein 184C)
- POGK (pogo transposable element derived with KRAB domain)
- POLR2G (RNA polymerase II subunit G)
- SEC14L6 (SEC14 like lipid binding 6)
- DAZAP2 (DAZ associated protein 2)
- DDX1 (DEAD-box helicase 1)
- CMYA5 (cardiomyopathy associated 5)
- IL10RB (interleukin 10 receptor subunit beta)
- DOCK5 (dedicator of cytokinesis 5)
- ZSCAN5A (zinc finger and SCAN domain containing 5A)
- XYLT2 (xylosyltransferase 2)
- TTC13 (tetratricopeptide repeat domain 13)
- CCDC30 (coiled-coil domain containing 30)
- CCDC106 (coiled-coil domain containing 106)
- COL8A1 (collagen type VIII alpha 1 chain)
- MIS18BP1 (MIS18 binding protein 1)
- HNRNPK (heterogeneous nuclear ribonucleoprotein K)
- FIP1L1 (factor interacting with PAPOLA and CPSF1)
- RIPK1 (receptor interacting serine/threonine kinase 1)
- PKIB (cAMP-dependent protein kinase inhibitor beta)
- FANCE (FA complementation group E)
- MED7 (mediator complex subunit 7)
- RPP25 (ribonuclease P/MRP subunit p25)
- GOLPH3L (golgi phosphoprotein 3 like)
- FAM234A (family with sequence similarity 234 member A)
- DNAI3 (dynein axonemal intermediate chain 3)
- KIF18A (kinesin family member 18A)
- PPP1R12B (protein phosphatase 1 regulatory subunit 12B)
- CREBL2 (cAMP responsive element binding protein like 2)
- MRPL20 (mitochondrial ribosomal protein L20)
- TFAP2C (transcription factor AP-2 gamma)
